Organism: Homo sapiens
Source: Enrichr library Sciplex Drug Perturbation Signatures 2025
Set type: genes differentially expressed after treatment with a drug or compound
Resource: https://jaspar.elixir.no/

Up-regulated or higher (500):
ABCC1, ABTB2, ABTB3, ACACA, ACACB, ACADVL, ACTG1, ACTN4, ACYP2, ADPGK, AGR2, AHNAK2, AKAP12, AKR1B10, AKR1C1, AKR1C3, ALDH1A1, ALDH3A1, ALDH3B1, ANKRD11, ANKRD28, APOBEC3C, APPBP2, ARFGAP3, ARFIP2,
ARGLU1, ARHGAP10, ARHGEF11, ARL15, ARPC3, ASAP1, ASCC3, ASPH, ASPM, ASTN2, ASXL2, ATAD2, ATF7IP2, ATG5, ATG7, ATP2A2, ATP2B1, ATP6V0A1, ATP9A, ATRX, ATXN7L1, AURKAIP1, BAX, BCL11B, BCL2L1,
BMPR2, BSG, BTBD7, CA12, CACNA2D1, CACNB4, CACNG8, CADM1, CAMSAP2, CAPZB, CAVIN1, CBR1, CCDC12, CCDC125, CD2AP, CD59, CDIN1, CDPF1, CEBPZ, CELSR1, CEMIP2, CFH, CHKA, CLCN3, CLDN2,
CLHC1, CLTA, CLTC, CLU, CMIP, CNIH1, CNOT4, CNTLN, COL18A1, COL26A1, COL5A2, COPA, COPB1, COPB2, COX10, COX5B, COX6A1, CPSF2, CREBBP, CSGALNACT1, CTSB, CTSL, CUL4B, CUX1, CYFIP2,
CYP20A1, CYP2S1, DCBLD2, DCP2, DDB2, DDX50, DDX6, DENND4C, DENND5B, DHX15, DIAPH2, DIDO1, DLG1, DLST, DMWD, DNAAF5, DNAH14, DNM1L, DOCK7, DPP3, DSPP, DST, DUSP3, E2F7, EEA1,
EEF1B2, EFNA5, EGFR, EIF3H, EIF3I, ELL, EMC10, ENAH, ENO1, EPB41L1, ERC1, ERC2, ETFA, ETFB, ETV5, EVA1C, EVL, EXT1, FAM107B, FARS2, FAT1, FBXO16, FBXO21, FBXO31, FDXR,
FLII, FLNA, FLNB, FMNL2, FMR1, FNBP4, FTL, GALNT15, GCLM, GGA3, GK5, GLG1, GLIS3, GLRX3, GNAI3, GNB1, GNG12, GNPDA1, GPC6, GPS2, GPX2, GRAMD1B, GREB1L, GREM2, GTF2H1,
GTF2H3, GTF2IRD1, GULP1, HEATR5A, HERC4, HIBADH, HIF1A, HIPK2, HMGB1, HMGCS1, HMMR, HP1BP3, HPS5, HSP90B1, HSPA8, HSPD1, HSPG2, IER3, IGFBP4, IGFBP7, IGSF11, IL18, IMMP2L, INO80D, INTS1,
IPO4, ISG20L2, ITGB1, ITGB5, ITSN1, JARID2, KCTD1, KDM5A, KIF13A, KIF14, KPNB1, KRT18, KRT19, KRT7, KRT8, LAMP2, LAMTOR4, LAPTM4B, LARGE1, LASP1, LBR, LCOR, LDHB, LDLR, LEMD3,
LGALS3, LMAN2, LMNA, LNPEP, LOC112694756, LRP6, LRRC28, MACF1, MAGED1, MAML3, MARCHF7, MARCKS, MBD5, MDM2, MED27, MEIS2, MICU1, MPG, MPP2, MPRIP, MRPL20, MRPL30, MRTFA, MSN, MVP,
MYEOV, MYO10, MYO9A, NACA, NAP1L1, NDUFS8, NEBL, NEDD8, NFAT5, NFS1, NINJ1, NIPBL, NLGN4Y, NOL9, NONO, NOTCH3, NRCAM, NT5C2, NXN, OGFOD1, OSGIN2, PAFAH1B1, PAPOLA, PAPPA, PARD6B,
PARN, PBX3, PCLO, PCNX2, PCSK5, PCSK7, PDE1C, PDE3A, PDE4B, PDLIM5, PDZD8, PFKFB3, PFN1, PHACTR4, PHF20, PHGDH, PICALM, PIEZO2, PIGB, PITPNC1, PKM, PLCB1, PLCH1, PLD5, PLEC,
PLEKHM3, PLS3, POLR3C, PPIB, PPM1G, PPME1, PPP2R5E, PPP3CA, PPP6R2, PRAG1, PREPL, PRKCA, PRKRIP1, PRMT1, PRNP, PSMA7, PSMB2, PSMB4, PSMB5, PSMD14, PSMD8, PTDSS2, PTEN, PTMS, PTP4A1,
PTPN14, PTPRJ, PTPRM, PUM3, PWP1, RAB10, RACK1, RAD51B, RAD9A, RAPGEF1, RAPGEF2, RBFOX2, RBM47, RBMS2, RFK, RFWD3, RFX7, RICTOR, RMI1, RNASE3, RNF103-CHMP3, RNF115, RO60, ROBO1, ROCK1,
RORA, RPL11, RPL13A, RPL15, RPL19, RPL23, RPL27, RPL35, RPL36, RPL37, RPL37A, RPL7, RPLP1, RPS19, RPS23, RPS3, RPS4X, RPS7, RPS9, RPSA, RRBP1, RRM2B, RTN3, RUVBL2, S100A4,
S100A6, SAMD5, SCD, SCFD2, SEC23A, SEC31A, SEC62, SEMA3A, SEMA3C, SENP1, SEPTIN11, SERINC3, SERINC5, SGCD, SH2D4A, SIN3A, SLC20A2, SLC2A3, SLC2A6, SLC35H1, SLC38A1, SLC38A6, SLC7A11, SMARCA1, SMG1,
SNRPB, SNTB2, SNX1, SOAT1, SPNS1, SPTBN1, SRGN, SRPK2, SSR1, SSR2, ST8SIA4, STAT3, STAU1, STEAP2, STK35, SUPT5H, SUSD1, SWAP70, SYNE1, TAF3, TAGLN2, TANC1, TBC1D15, TBC1D22A, TBC1D5,
TBK1, TCF7L2, TCP11L1, TEAD1, TFCP2, TFRC, TGFB2, THSD4, TIMP1, TKT, TLE1, TM4SF1, TM4SF20, TM7SF3, TMBIM6, TMEM156, TMEM33, TMOD3, TNFAIP8, TNFRSF10A, TNKS, TNKS2, TNS3, TOP2A, TPI1,
TPX2, TRA2A, TRAM1, TRIML2, TSR1, TTC7A, TXN2, TXNRD1, UBB, UBE2D3, UBE2M, UBE2R2, UBL4A, UBQLN1, UBR5, UBTD2, UBTF, UBXN2A, UEVLD, UGDH, UQCRC2, VCAN, VCL, VCP, VPS72,
VRK2, WDR26, WWC1, WWP2, WWTR1, XRCC6, YAP1, YIF1B, YIPF5, YME1L1, ZC3H3, ZFAND3, ZFAND5, ZFHX3, ZFR, ZKSCAN1, ZMAT4, ZMYND11, ZMYND8, ZNF281, ZNF33A, ZNF362, ZNF609, ZNF704, ZNRF3

Down-regulated or lower (500):
SNAP25, RIN2, ARHGAP18, RPL23A, LSM14A, ECE1, METTL16, TBC1D4, EML4, EIF3A, ANP32A, KNTC1, RBFOX3, CNOT10, LINGO2, SCARB1, ZNF507, CAMKMT, MFSD11, NFE2L2, CLIP4, FCHSD2, IRS2, LYRM4, SLMAP,
FAM120A, NETO2, DAPK1, MAGI3, GOLPH3, RGS20, GPRIN3, HIP1, DIS3L2, MAP3K2, ARHGAP11B, POGZ, PUM2, DHDDS, BLM, ALDH3A2, PRPF3, LUC7L, ATG10, NINL, FRMD3, EIF4B, PHF3, ROCK2, NR1D2,
PLEKHA7, NUP98, BMPR1B, PHIP, GPRC5A, ABCC4, CAMK2N1, TBL1XR1, MACROD2, LRP12, SETDB1, USP9X, RAP1B, ETNK1, ESYT2, BMPR1A, ARHGEF28, LRP8, SNRNP70, HDAC8, TCF12, FOXK2, FRY, HERC1, CELF1,
EML2, SMOC1, MTHFD1L, HOMER2, RBBP8, PAWR, AGO2, KATNIP, ANKIB1, MAP4K3, MPHOSPH10, MYO19, CLMN, CCDC68, PARP4, DSTN, SPPL2A, COG5, MDN1, ZNF280D, PLEKHA5, WNK1, WIPF2, RPRD2, SIPA1L3,
RPS11, AKT3, HM13, RARRES1, ATE1, USP8, ARHGAP26, NBEAL1, SMARCC1, ZMYM2, NEDD4L, TNRC6A, CST1, UBE2E2, SYT1, DNAAF9, USP32, GATAD2A, SERGEF, RIOK3, DCAF7, FCGBP, BRIP1, EHBP1, TGOLN2,
SHLD1, PER2, MED13L, PPP2R2A, BZW2, SNF8, YWHAB, RUFY1, DIAPH1, HPCAL1, SMCHD1, RBM39, RALGAPA2, ZFAND6, DLGAP3, RCOR3, MTUS1, KRIT1, HNRNPD, FAM13A, ZC3H14, EIF4G3, DIAPH3, AFF1, XPO7,
UBE3A, PLAUR, TMTC2, PPARG, MCU, RSPRY1, PLEKHA6, TRAPPC8, CTCF, COBL, FHIT, YTHDF2, PPP1R21, NEK9, SYBU, TP53, BASP1, UBR3, C5, RPS24, GPCPD1, MORF4L1, ARRB1, PACS1, GEN1,
OGA, FGL1, MLLT3, NPAS2, ACSL3, FAF2, CRTC3, PLEKHA1, P3H4, RAPH1, DCP1A, ADIPOR2, PUS7, UNK, MAP2K7, GPR39, TLK2, CHD4, SRC, TFPI, CMSS1, CHD1, ATRN, SEC11A, WWOX,
DCAF6, AUTS2, YWHAE, FANCI, IGF2BP3, CYSTM1, EPS8, SHANK2, TAOK3, ENOSF1, SLA2, SMG7, SSH2, PON2, NLK, NOP58, RNASE1, CDK17, HDLBP, MBNL1, DTD1, GPHN, CACNA1D, PATJ, SCAPER,
KLF6, TRAF3, H4C3, TFAP2A, KIF5B, DENND1A, SCARB2, HNRNPU, UBE2O, LRRFIP1, INVS, MDM4, CENPP, ZNF438, LRP5, FOXN2, DLG5, WAC, ZNF346, TANK, NBAS, SCAI, FGD4, ARHGAP12, FOXP1,
RAB3GAP2, USP3, NRG1, TTC3, SLC7A5, SRBD1, DTL, ZCCHC7, EPB41L4A, LRBA, PHC3, SERPINE1, TMEM117, LTBR, ADCY8, DNM1, NR2C2, JMJD1C, RALY, CCT4, CSPP1, AKAP1, ANKRD17, MMS22L, LPGAT1,
FOXN3, RANBP17, IQCK, LRP1B, FGA, TRIM24, POLA1, HIPK3, PRPF8, DAAM1, JUP, PDE4D, FGG, ARID1A, FBXL20, TNRC6B, UBE2D2, REPS1, SEL1L3, MCPH1, POTEF, ZRANB3, CP, ASH1L, NBEA,
SINHCAF, GRB2, ELF3, NFE2L1, LUZP1, PLA2G4A, SPAG1, ZFYVE9, ATAD5, MYCBP2, PRC1, LNX1, RNF213, NEO1, TSC2, SH3D19, ELF2, PMEPA1, PARVB, HECTD4, TRRAP, THRB, HERC2, LEO1, DPP8,
FBXO17, TBC1D8, HECTD1, BPTF, MYO1D, ICE2, CRK, CPSF7, APBB2, PPP1CB, LGR4, THSD7A, RBM26, CLIP1, MYO18A, PARD3, TLK1, SH3PXD2A, POC1B, NRDC, CDC42EP4, MIS18BP1, RNFT2, DNAJC22, CALD1,
RMND5B, APP, ZSWIM5, SRGAP1, NCAPG2, GNE, BCAS3, CHPT1, LUC7L3, GAPVD1, TRIM37, MFHAS1, HNRNPC, SSR3, FAF1, ECPAS, MKLN1, ERRFI1, PHF21A, DENND5A, BCLAF1, MLLT6, ABL2, USP47, RPL8,
TANC2, KIAA0319L, SMC6, ZMYM4, LDLRAD3, PDE8A, COA1, TBL1X, KDELR1, PLCB4, KHDC4, P4HB, TRIP12, ELMO1, WDR33, PRRC2C, LRPPRC, SREBF2, IARS1, PAN3, ARID2, CLASP2, KANSL1, KIF18B, LARP4B,
UACA, CCDC14, RNF19A, MYADM, OPHN1, NSD2, SETBP1, TNRC18, RHPN2, DUSP4, SPIDR, FNDC3A, TESC, CDK5RAP2, ILF3, PCNT, FSTL4, ANAPC5, CTBP2, RHOQ, ARFGEF3, NFIB, VTI1A, RBL1, USP36,
GNAQ, GAPDH, GALK2, TET3, CAMTA1, PABPC1, GPR75-ASB3, UBA2, CDC27, CD151, AOPEP, OLA1, ABCC3, UBAP1, FOSL2, MSH2, YWHAQ, RNF216, MUC5B, DHRS3, TBC1D14, LIMCH1, ITSN2, ATP1B1, SEC13,
GPBP1, NEDD4, SCN9A, USP34, ALG8, ANXA1, ANP32B, CSTPP1, LDLRAD4, CCNI, BIRC6, RALGAPA1, PRKCSH, SEZ6L2, DGLUCY, PTPRA, NQO1, SAFB, CLIP2, PSME4, CNNM1, ST6GAL2, ANXA4, FBXL4, NUMB,
RNF145, FN1, DYM, KDM3B, TMC5, GPATCH8, TGFBR3, PRELID2, CUL4A, CYP4F3, EPAS1, KATNBL1, ECT2, KNOP1, COG7, LETMD1, TJP1, MAP2K4, CNTNAP3B, CDC42BPA, ZNF638, ALCAM, EEF1D, CRLS1, SRSF4

Gene list: A549 MK-5108 100NM 24H
